BRD-K51568355
Homo sapiens, Harmonizome dataset LINCS L1000 CMAP Chemical Perturbation Consensus Signatures

Set type: small molecule perturbation
Association: gene-small molecule associations by differential expression of gene following small molecule perturbation
Measurement: gene expression by L1000 assay

Increased expression (318):
MMP27, TMEM50A, PRKG1, ATG10, CA1, HADHB, TCP10L, CSN3, CACNB2, IFNA4, LGALS13, TECTA, CASD1, GRPR, DIS3, UBA2, PPFIA4, ITGA4, CYP39A1, TMEM204, ZNF345, FANCL, FOXI1, TRPM2, ITPR1,
WSCD2, AZGP1P1, SIRT4, MAB21L1, KCNJ3, NEK1, MRPS30, LATS1, PLA2G4C, PLXDC1, H2BC14, ACTL6A, LOXL2, HECW1, MUC7, GNG13, RIC3, STC2, KCNJ2, GABRA6, CSAD, AK5, GALNT7, F2RL3, PPT1,
CACNB4, ARSJ, IKZF2, ITGA1, ZKSCAN8, LINC00588, TRPC3, SCARF1, COL8A2, F2R, DLG2, KCNK3, ARL15, DELE1, FRMPD4, P2RX7, NEU3, FERMT2, MAGIX, PRR16, PYCR1, ADGRA2, TAS2R14, MRPL9, CROCCP3,
TSPAN9, IRAK3, NAV2, ITGAV, CCDC82, DYM, TAS2R8, RUNX2, RASA1, HS3ST3B1, TMEM120B, GIMAP6, MSTN, MID2, NMBR, CCDC90B, IGFBP7, IFNA5, ACTR3, GRM6, ZFP2, GDF11, AP5M1, STAB1, EIF2B1,
ZFP30, DPYD, GNG12, TANC2, PRKAR1A, TBCB, MRPL3, FAM76A, NBEA, SCIN, AMPD3, ADGRF5, HSPA9, ISG20L2, TAF9, NLGN1, UTP18, TXNL4B, CHD2, ZEB1, CEP83, ABI3BP, NDUFA5, ARMCX1, UNC5C,
FZD7, VPS45, TOX, DNAJC28, LRRC37A4P, LDLRAD4, GDF10, GNPAT, PAIP1, FGF12, GABRA4, NDUFAF7, MC2R, MTMR8, TMEM109, PTPN12, ASCL3, NRXN3, RO60, DUSP6, AMELX, DIAPH3, SH2D3C, LIMCH1, EMID1,
GNA14, SNTB1, IFNA14, ZNF573, PYCARD, OPRPN, ARFIP1, TAS2R4, PEF1, GHR, CER1, NPY6RP, FAM114A2, NAIP, IFNA7, CHTOP, PCLO, SPRY4, SDCBP, PPP4R1, ZNF682, CTSC, SLC16A2, LGI1, ST8SIA3,
SNRPN, APOBEC3B, FAM110B, PKD1, CLEC4E, CNIH4, SENP7, ARMCX2, IFNA21, PIP, ZP2, LRCH1, H2BC3, SNRPE, S100A11, DCHS1, SREK1, TYMS, ZNF280D, LOC100130331, GSTA3, PSD3, DNAJC9, KRT38, LBH,
KRIT1, CTSL, ECT2, TRMT13, ZNF702P, CYP2U1, KLHL29, TSPAN5, FPGT, ADAMTS6, HDHD5, TRPC5, DNAJC12, GRIA3, CCND2, KRT35, CYP4A11, NECAP2, PHACTR1, ZNF74, EIF3I, CNGB3, SH3BGRL, PPEF1, TRIB3,
NRN1, HNRNPR, HLA-F-AS1, PPM1F, TMX1, PSG1, BTN1A1, RTN4, LDB2, CUL5, MYOC, NID2, CTAGE11P, ZWINT, H2AZ1, WDR45B, DENND4A, FBXO4, NPTX1, LGALS1, ASIC1, SP100, KLHL3, NFASC, GLRA1,
NRIP3, TRIM9, CFAP68, VIM, SPTLC3, YARS2, TGFB1I1, TMOD2, OLFML2A, OGFOD1, RUNX1T1, GABRB2, RBPMS, TRIM3, SLC39A6, NOAZFP, COL3A1, USP32P2, ARL6IP5, CACNA2D1, RALGPS2, LAG3, FAM114A1, COL6A3, COL19A1,
FGF14, NEUROD4, LOC730101, P4HA1, MRPS14, HTR1F, MAGEC3, CCDC30, VASH2, SGCE, KCNC3, ZNF214, ZNF141, AKAP6, ZFHX4, TNFRSF8, FAIM, RMND1, FSHR, UNC93A, BCLAF1, GNL3L, DOCK10, TRA2B, KRTAP4-7,
SLC12A2, F2RL2, GRM7, TRDMT1, FHOD1, REXO2, ANO1, PLK2, SEPTIN2, FAM86C1P, TAS2R3, ZNF695, RIT2, BUB3, SKIC3, ESRRG, TMED7, HCN4

Decreased expression (341):
CENPO TRAPPC9 NFKBIL1 MED9 EPN1 TSPAN1 TRPM4 DKKL1 CSK ACTL7A BCL2L11 C6orf47 OSGIN1 PRDX6 GRK1 FKBP6 ZFYVE9 TCAP PBX2P1 PDIA2 BCORL1 TUSC2 ZNF592 BCL2L2 TMEM164
POU2F2 RANBP3 FOXJ2 CTRL PTCRA SIL1 MANF RASSF7 PEX5 SLC9A6 KLK12 TNPO2 C1orf35 KRT3 SYT5 SYK FURIN XRCC1 CELP FAM168B GUCA1B SFMBT1 ZNF106 PPP2R5D FGF21
GBX1 HOXD11 RNF8 KLK14 CHAF1B PPP1R1A PRKCG SLC35C1 CES1 GIT1 NOS2 PITX3 ZNF646 NCAPH MT1M HOXD10 VWA7 TEX11 KDM2A USP19 PLPPR3 PSD TCF15 LIMK1 AVP
AURKB ROM1 OAZ2 MATN4 MYL10 TACO1 MACROH2A2 FOXO1 CLBA1 ILRUN GNAI2 CELA2B CIDEC SNAPC2 LRRFIP2 PRRG2 WDR62 SLC7A10 GP1BB LRP3 PRSS22 PRKAR2A VAPB ALS2CL RASAL1
MVD TLE6 DSC2 B9D2 DIO3 TALDO1 MBD3 TBC1D17 ZNF205 MYL3 ESPL1 PSAP TGM3 HDC TTLL5 ZBTB39 ST7 PCSK1N ENDOG RPS9 NEO1 HACL2 FAM53B VRTN NKX3-1
MYL7 SPAM1 RETSAT MKI67 TCF3 TPSD1 ERCC2 ADAMTS13 MTHFSD PTPRS PLEKHJ1 RAB11FIP1 POMC DAG1 TPSAB1 LIG1 ASH2L ZFTRAF1 NDUFA3 ARK2N PBRM1 HMX1 OR1F2P GPR107 RPL21
RPL7A NUDT2 INF2 ACTL7B ITPK1 INS TMEM127 ZBTB7B QRICH1 CALB2 PICK1 SLC18A3 ADPGK NFRKB ELK1 RGS6 KCNC2 RAPGEFL1 PPIG GDAP1L1 MALL ZNF35 HAND2 THADA FGFR3
ACAA1 KLK11 AKAP3 A4GALT PDXK SLC38A12 THAP3 KCTD17 CEBPE CDC25A DHRS11 ZMIZ2 DUSP3 MGAT3 ALOX15 SEMA6C RIPK4 TGM2 IL7R VWA5A VPS4A MARCHF2 CYP4F12 MDC1 ACTR1A
TFPT BAHD1 ZNF574 MLXIPL ZNF444 SETDB1 TEDC2 GRIK5 RXRA CEACAM3 RBM4 BLTP2 CTRB2 PMM1 MXD1 RPS6KB2 GID8 HLA-DOA PUS3 SETD1A TMPRSS11E MAD2L1BP AARS1 GPRIN2 ASF1B
PHKG2 CYTH3 LIMS2 PPP6R2 RPL41 TUT1 GAB2 STRN PHLDB1 OXCT2 HNF1A RRP1 ITCH SLC25A28 CALY BUD23 TONSL PEBP1 HOXB13 RPS23 KDM5C BTNL3 VRK3 SLC5A2 SLC6A16
AOC1 LRP8 SIX5 CD1C SLC18A2 XYLB TDP1 WIPI2 GJB5 GIPC1 USP5 BAZ1B CYP46A1 SNPH TATDN2 PLA2G2A ZBTB5 DDX24 BORCS8 EVX1 ZNF8 ZNF839 LETM1 IQCE ID4
ZFP36L2 CRLF3 SCAND2P RPL13 DOLK IQCC CCDC70 UNC119B STK11 PNPLA2 PWWP3A RAD52 ALOX12 H2BC13 PRELP ADIRF NBR2 LIPE STIMATE TFF3 ECEL1 MOSPD3 CNPY4 CIC EDC3
CDC42EP4 RPS14 SSNA1 NRDC TM7SF2 PSKH1 NSG1 TREML2 LRPAP1 SMARCC1 RPL30 TYRO3 FUT3 PHLDA3 IGFBP2 SLC6A2 GHSR PCDHGA9 R3HDM1 ACVR1B TNNI3 CDHR5 CRNN PADI1 GJB1
CACFD1 SCMH1 SCN2B PNLIPRP1 DOLPP1 IGFLR1 BBC3 MISP UNC93B1 ATF7IP2 RBM38 CELA2A COX5A CDC37L1 EML3 NUDT1
